Organism: Mus musculus
Source: Enrichr library HDSigDB Mouse 2021
Set type: gene signatures collected for Huntington's disease research
Resource: https://www.hdinhd.org/

Genes (75):
Ajuba, Atrnl1, Bag2, C9, Ccl2, Cln6, Cpox, Cx3cl1, Dio1, Dsp, Gadd45a, Gclc, Gmpr, Gpha2, Gpx8, Gria2, Hadh, Hoxa11, Hoxb5, Hspb6, Htra4, Ifi44l, Igf2, Igfbp6, Jakmip2,
Jun, Kcnd3, Kcnk1, Klhdc8b, Klhl42, Lad1, Ldhb, Ltb, Mcub, Mfge8, Mgmt, Mgst3, Mt3, Myl9, Nefm, Nexn, Nme3, Nnmt, Nppb, Nqo1, Ogn, Olfml3, Osgin1, Pex5l, Pir,
Plcl1, Ppp2r2b, Rec8, Rerg, Rgs2, Rrad, Sgk1, Sh3bgr, Slc9b1, Smox, Sncg, Stard3nl, Tapbpl, Tle4, Tmem43, Tmem74, Tnnc2, Tpbg, Trim54, Uba3, Ubb, Ubc, Vgll4, Wfdc1, Zfand2a

Gene set: Genes Up-Regulated In HttQ74 Changed Genes After 5 D Of Induction In PC12 Cells GSE10581
Study: GSE10581
